Organism: Homo sapiens
Source: Enrichr library LINCS L1000 Chem Pert
Set type: genes differentially expressed after treatment with a drug or compound
Resource: https://clue.io/

Up-regulated or higher (119):
CCL20 GCH1 CCN2 GEM COL15A1 EGR1 HSPA2 NR4A2 SERPINF1 BTG2 SCD5 EIF4A1 FABP1 PELI1 COQ8A EPB41L4B CLGN ATF3 GAB2 JUNB REG1A CD24 IGFBP5 ID3 HNRNPH1
HERPUD1 BTG1 AVPI1 TENT5C FOSB ACAT2 SULT1A1 DUSP5 IGKV1-5 HSPB8 GATA6 FGL2 CDKN1A BAG3 IFI6 PERP FABP6 AOC1 DUSP2 CRABP1 CHAC1 SQLE PTGS2 CITED2 HSPA6
EPCAM DSP IGFBP2 ASS1 HMGCS1 EPHX1 RHOB ID2 PARM1 PDE1A SLC27A2 SFN RAP2A DNAJB1 CXCL14 LGALS2 CHN2 EEF1A2 DLX2 PHLDA2 TSPAN7 CHIC2 KLF4 GAP43 CCN1
ACKR3 ISG15 ZG16 ATP2A3 TMEM97 OSR2 LEFTY1 KLF11 IL6 NTRK2 TMEM176B CPE IER5 PTGER4 ZFP36 GSE1 ZNF331 TMEM176A DDC LGALS4 LDLR ADAMDEC1 FRZB TFRC RGS2
ALDOB NR4A1 IGKC GADD45A IER2 STMN2 H3-3B XK HSPH1 EGR3 DUSP1 CEACAM5 JUND FOS RGS5 CSTA SAT1 HES1 HMOX1

Down-regulated or lower (52):
ABHD2, ADAM10, AGR2, ALCAM, ARHGAP29, CD59, CDK19, CKAP4, CSGALNACT1, ELP1, FGFR3, FKBP5, FLNB, FLRT3, FN1, GALNT7, GRB10, IL6ST, ITGA3, ITGA6, JAK1, KIF20A, KRT7, LAMC1, LPL,
LRIG1, LTF, MACF1, MET, MME, NNMT, NNT, OXTR, PDGFC, POLR2L, PPP1CA, PRKCA, PRKDC, RASA1, SKIC2, SPARC, SPTBN1, SUV39H1, TACC3, TCF12, TCN1, TGFBR2, TGM2, TOP2A, UCHL1,
WFDC2, XYLT1

Set: LJP006 HME1 24H-celastrol-1.11
